# Gfi1 Predictive Therapeutical Mds GSE72671 1

Organism: Mus musculus
Source: Enrichr library RNAseq Automatic GEO Signatures Mouse
Set type: genes differentially expressed between conditions of a GEO RNA-seq study

Up-regulated or higher (250):
Aldh1b1, Map4k5, Gm20775, Ccdc88a, Atp6-ps, Sms-ps, Gm10221, Slc22a4, Ppfia4, Capn15, Lst1, Adgrl4, Irf5, Gm20431, Gm15374, Ugt1a5, C9orf72, Ass1, Klf4, Qser1, Slc8a1, Gm8730, Prss34, Gm15368, Ppp1ccb,
Gm12671, Rpl39-ps1, Dnajc10, Gm20716, Atrnl1, S100a10, Ugt1a8, Ifi30, Fn1, Trex1, Cd244a, Tmem265, Gm12481, Ckb, Gm9625, C1galt1c1, Ugt1a7c, Gm10359, Gm15371, Rassf4, Il6st, Ctsh, Pira2, Fndc3b, Prdx4,
Raet1d, Gm8203, Prkag2, Lgals1, Mgst1, B4galt6, Slc25a45, Tifab, Ikzf2, Rgs10, Gm10146, Fut7, Ide, Rps27a-ps3, Sgms2, Lilra6, Slc2a6, Wdfy3, Crybg3, Rps6-ps4, Gm28042, Plekho1, Ctdspl, Arrdc4, Cd14,
Sirpd, Adgre4, Gm15369, Pira13, Ptger4, Txndc5, Fos, Gm2a, Bcl3, Ugt1a6a, Ddost, Niban2, CAAA01147332.1, Yy2, Tgfbi, Tmem268, Gm15801, Il3ra, Stfa1, Itgb7, Gm16042, Asah1, Ctse, Gm15109, Eepd1,
Hoxa9, Hexa, Calhm2, Wfdc17, Ugt1a6b, Arl4c, Crip1, Tpm4, Gm8226, Gm13433, Il13ra1, Dap, Dhrs1, Erlin1, Rpl15-ps3, Tmem51, Abca9, Sdf2l1, Gamt, Inppl1, Pgam1-ps2, Laptm4a, Ctbp2, Gm2223, Bmx,
Itgb5, Cyp27a1, Ldlr, 2810025M15Rik, Tarm1, Btla, Hoxc6, Gpr183, Arhgef37, Itm2c, Grk3, Fnip2, Myef2, Gm14253, Melk, Rnh1, Prg2, Emilin2, Gm8783, H2-DMa, Pira1, Csf1r, Gm8797, Smpdl3a, Cbfa2t3,
Lrrc8b, Kcna3, Nt5dc2, Pdia4, Krt80, Rplp0-ps1, Scpep1, Cdkn2c, Dnase1l1, Ugt1a2, AIM1, Gm10443, Gm5884, Sgpp1, Plod3, Mcub, Gm15725, Gm44216, Cds1, Nxpe1-ps, Gm15373, Ly6e, Dmxl2, Kcnk12, Gm7367,
Pkp3, Arl6ip5, Eif4a-ps4, Rpl10-ps6, Gm15459, Lrrc25, Gm28539, Gm15427, Gm15376, Plxnb2, Camk1d, Hacd4, Cd48, Gm13123, Adgre1, Capn2, Cyp4v3, Gm15387, Il10ra, GM14548, Tuba1a, Gm10108, Cyp39a1, Zbed6, Dcxr,
Tgm1, Rnd3, Psap, Klrb1f, Adora2b, Pagr1a, Lgals3, Naga, Zc3h12c, Lgmn, Dock4, Ctnna1, Ctss, Pld4, Adam9, App, Nrp1, Adam15, Ccl3, Padi2, Lonrf3, Themis2, Fbxl2, Svip, Gatm,
Tmem109, Myadm, Met, Ctsc, Styx, B430305J03Rik, Cyria, Tmem156, Zfp971, Cd68, Oxct1, Plbd1, F5, Cdc42bpb, Arhgef11, 5031439G07Rik, mt-Co2, Lat2, Tlr8, Olfm1, Depp1, Nbdy, Pak1, Rnase6, Gm4202

Down-regulated or lower (250):
4930432E11Rik, 4930438A08Rik, 4930474N05Rik, 4932416K20Rik, AC123873.1, Acp3, Actn1, Adamtsl3, Adcy6, Add2, Amer2, Amotl1, Ank1, Anxa11, Apol7b, Arhgef12, Asprv1, Asxl3, Atp1b1, Atp7b, Baiap3, Btbd35f2, C1qtnf1, Ca1, Ca2,
Cacna1b, Camp, Capn13, Card10, Ccdc162, Ccno, Cd3e, Cd6, Cdk5r2, Ceacam10, Cerkl, Ces2g, Cfap46, Chrna7, Prn, Cldn13, Clec4b2, Cnga1, Cntfr, Col5a3, Cplx2, Dact3, Dmrta2, Dmtf1l, Dnah6,
Dnajc6, Dpy19l3, Ednra, Eno1b, Eomes, Epor, Ets1, Fam124a, Fam81a, Ffar2, Fibcd1, Flt1, G0s2, Gabbr1, Gcm1, Gjb3, Glrp1, Gm10145, Gm12507, Gm12757, Gm13147, Gm13169, GM13225, Gm13517, Gm14151,
Gm14270, Gm14348, Gm14745, Gm15583, GM17402, Gm19165, Gm21034, Gm21698, Gm28906, Gm3099, Gm3111, Gm3883, Gm42661, Gm43104, Gm43302, Gm44060, Gm45147, Gm4726, Gm4767, Gm5442, Gm5851, Gm6579, Gm8279, Gm9343, Gm9742,
Gm9800, Gpc6, Grb14, Gypa, H2-Q6, Hba-a1, Hba-a2, Hba-x, Hbb-bs, Hbb-bt, Hbb-y, Hemgn, Hes7, Hif3a, Hormad2, Ifnlr1, Igf2r, Ighg2b, Ighg3, Il11ra3, Inhba, Isl1, Itgb2l, Itih5, Jup,
Kank1, Kcnj10, Kel, Kif1a, Klf1, Klf14, Kpna2rt, Krt81, Krt83, Lamc3, Lenep, Lhfpl3, Lhx9, Lsamp, Ltf, Ly6g, Ly6k, Mgll, Mlph, Mmp9, Mogat2, Mrgpra2a, Mt2, Muc4, Mylk3,
Nat8f3, Ndrg2, Neb, Ngp, Nhsl1, Nkx2-1, Nkx6-1, Nr2e1, Ntm, Ntn4, Oasl2, Olfm4, Or5b125-ps1, Or5m3b, Or6z5, Orm1, Otx1, Pax8, Pcdh7, Peli3, Perp, Phf21b, Pkhd1l1, Pklr, Pknox2,
Pla2g12a, Plagl1, Podxl, Potefam3c, Pou3f4, Pparg, Ppp1r36dn, Pramel58, Prrx2, Ptpn5, Pwwp4a, Rapgef3, Retnlg, Rhag, Rhd, Rhox8, Robo1, RP23-116P5.1, RP23-154H18.2, RP23-221P20.2, RP23-74O12.8, RP24-156K15.2, Rpl3-ps1, S100a9, Sardh,
Scn2b, Sec14l2, Septin1, Septin5, Sh2d2a, Sh3gl2, Shank3, Six1, Slc10a2, Slc2a3, Slc32a1, Slc4a1, Slc6a13, Slfn4, Slit1, Slit2, Sost, Spata31e4, Speer4a1, Speg, Sphk1, Sprr2a2, Spta1, Sptb, Sptbn4,
St3gal6, Stag3, Svep1, Syngr1, Tenm2, Tenm3, Tent5c, Tfap2e, Tfpi, Tinagl1, Tlcd4, Tmc7, Tnnt1, Tox2, Trdc, Trim10, Tspo2, Ttc39b, Tuba8, Ugt2a2, Vegfa, Vwa7, Wdr87, Zfp534, Zfp773

Study: GSE72671
